Organism: Homo sapiens
Source: Enrichr library RNAseq Automatic GEO Signatures Human
Set type: genes differentially expressed between conditions of a GEO RNA-seq study

Up-regulated or higher (250):
ABCA3, ABHD4, ABL2, ADGRE2, ADGRG1, ADM, ADPRHL1, AEN, AJUBA, ALDH1A3, AMOTL2, ANGPTL4, ANKRA2, ANKRD13A, AOC2, AREG, ARG2, ARHGAP23, ARL2-SNX15, ATF3, ATP6V0A4, BAMBI, BCAR3, BLCAP, BLOC1S2,
BRD2, BTG2, BTN2A1, C1orf116, CASP4, CD163L1, CD55, CD82, CDKN1A, CDKN2B, CFLAR, CHD2, CHMP1B, CHST3, CIDECP1, CLN8, COL17A1, COL4A5, COL4A6, CPA4, CREB3, CRISPLD2, CRY1, CSF2RA, CSRNP1,
CTD-2026D20.3, CXCL16, DDB2, DDIT3, DHRS7, DKK1, DNAJC1, DSC3, DUSP14, DUSP16, DUSP4, DUSP5, EIF1B, ELOVL1, EMC3-AS1, EPC1, EPHA2, F3, FAS, FBLIM1, FHL2, FOSL2, FOXD1, FTH1, FUCA1,
GABARAPL1, GADD45A, GALNT5, GDA, GDF15, GEM, GJB3, GLIS3, GPN2, GPR87, GPRC5A, GRAMD2B, H1-2, H2AC6, HBB, HBEGF, HES2, HIVEP2, HLA-E, HRH1, HUS1, IBA57, IL6R, INKA2, IQANK1,
IRAG1, IRS2, ITPKC, ITPRIPL2, KBTBD8, KDM5B, KDM6B, KIAA1217, KLF6, KRT10-AS1, KRT80, L1CAM, LACC1, LAMA3, LAMB3, LAMC2, LAMP3, LATS2, LETM2, LIMA1, LIPH, LMO7, LRATD2, LRP10, MAFF,
MAP2, MDM2, MEAK7, MGLL, MR1, MXD1, MYO1E, NEDD4L, NGFR, NIPAL3, NKX1-2, NPC1, NQO1, NTN4, OPTN, OTUB2, OTUD7B, PARD6B, PCDH1, PHLDA3, PI4K2A, PLAU, PLCXD2, PLEKHG1, PLK2,
PMAIP1, PPM1D, PPP1R10, PPP1R15A, PRSS3, PSTPIP2, PTAFR, PTPRH, PVR, PXDC1, R3HCC1L, RASSF1, RASSF6, RBMS2, RCAN1, RETSAT, RGS2, RIOK3, RND3, RNF114, RNF182, RNF19A, RP11-467J12.4, RPL23AP82, RREB1,
RUNX1, S100A14, SDC4, SDSL, SEC14L2, SEMA3C, SERINC1, SERPINB5, SERPINB8, SERPINE1, SERTAD1, SESN1, SESN2, SFN, SHLD3, SLC2A3, SLC48A1, SLFN5, SOCS2, SQSTM1, ST3GAL1, STC2, STING1, SULF2, SUPT7L,
SUSD6, SYS1, TACC2, TAF7, TAP1, TCTA, TGFA, TGM2, THAP1, TIPARP, TMBIM1, TMEM40, TMEM68, TNFAIP3, TNFRSF10A, TNFRSF10B, TNFRSF10D, TNFRSF12A, TNRC6C, TOB2, TP53I3, TP53INP1, TRIM26, TRIM35, TRIM8,
TRNP1, TSPAN1, TUFT1, TXNL4B, UBAP1, UBC, ULBP2, WNT9A, ZBED2, ZBTB21, ZBTB43, ZFYVE1, ZHX2, ZKSCAN5, ZMAT3, ZNF134, ZNF185, ZNF268, ZNF317, ZNF329, ZNF426, ZNF44, ZNF585A, ZNF75A, ZNF79

Down-regulated or lower (250):
ABHD10, ABRAXAS1, ACAD9, ACADM, ACAT1, ACLY, ACSL3, ACTB, ADAM22, ADGRL1, AGPAT5, AHSA1, ANKMY2, ANLN, ANP32A, ANP32B, ANP32E, AP3S1, ARHGAP11A, ARHGAP18, ARHGAP19, ARL5A, ARL6IP1, ATF6B, ATG12,
ATP5F1A, AURKA, BIRC5, BLMH, BMP4, BORA, BRD7, BUB1, BUB1B, CACYBP, CBX3, CCNA2, CCNB1, CCNB2, CCT4, CCT6A, CCT8, CDCA2, CDCA3, CDCA7, CENPE, CEP20, CEP55, CHEK2, CHORDC1,
CNTRL, CPSF6, CSE1L, CYB5B, CYP24A1, DBF4, DEPDC1, DEPDC1B, DHCR24, DHFR, DLGAP5, DNAJA1, DNAJC8, DPY19L1, DSCC1, DUT, EEF1A1, EEF1AKMT2, EFCAB14, ERCC6L, ERF, ESD, F2RL1, FAM3C, FANCD2,
FARSB, FDFT1, FH, FKBP4, G2E3, GALNT11, GAS2L3, GCSH, GLG1, GMCL1, GMPS, GPSM2, GRSF1, GSR, GTF2I, GTSE1, H2AZ1, HADH, HDAC1, HDGF, HIRA, HMGB1, HMGB2, HMGB3, HMGCR,
HMGCS1, HMMR, HNRNPA1, HNRNPM, HNRNPR, HS3ST1, HSP90AA1, HSP90AB1, HSP90B1, HSPA1B, HSPA4, HSPA8, HSPD1, HSPE1, HSPE1P3, HSPH1, HTATSF1, IARS2, ID1, ID2, IDI1, IGF2BP3, INSIG1, KDM1A, KHSRP,
KIF14, KIF18A, KIF20A, KIF20B, KIF23, KITLG, KNSTRN, KPNA2, LBR, LDHA, LDHB, LEPR, LMNB1, LRRCC1, MAD2L1, MALL, MBTPS1, MCM3, MCM4, MCM5, MCM6, MCM7, MCMBP, MIS18BP1, MND1,
MSH2, MSH6, NAP1L1, NARS1, NASP, NCAPD2, NCAPG2, NCAPH, NDC1, NECTIN3, NEK2, NPM1, NT5DC1, NUCKS1, NUCLEOLIN, NUF2, NXN, PABIR2, PAICS, PARPBP, PBK, PCDH7, PDE4B, PDIA4, PDP1,
PLCB3, PLK1, PLK4, POLA1, POLE2, PRC1, PRDX3, PRIM1, PRP4K, PSAT1, PSIP1, PSRC1, PTGES3, PTMA, RACGAP1, RAD21, RANBP1, RBM12, RBM3, RFC5, RHOBTB3, RP11-673C5.1, RPL10A, RPS7, RUMY2,
SACK1D, SCD, SEPTIN10, SF3B1, SGO2, SHCBP1, SKP2, SLC20A1, SLC37A4, SMARCC2, SMC1A, SMC4, SORD, SORD2P, SQLE, SREBF1, SRSF3, SRSF6, SRSF7, SSRP1, ST13, STIP1, STMN1, STMN3, STX2,
TAF15, TBCD, TCP1, TIPIN, TMEM123, TMPO, TOP1, TPX2, TRA2A, TRIM37, TTF2, TTK, TUBA1B, TUBB, TYMS, UHRF1, UQCRC2, USP13, USP46, VDAC1, WDR75, WDR76, WEE1, WNT16, XRCC5

Gene set: Rna-Seq Paraquat-Treated Cells GSE150524 1
Study: GSE150524
